Organism: Mus musculus
Source: Enrichr library HDSigDB Mouse 2021
Set type: gene signatures collected for Huntington's disease research
Resource: https://www.hdinhd.org/

Genes (113):
Acot11, Acsbg1, Adamts10, Adcy2, Adcyap1r1, Aqp1, Arrdc3, Ascc2, Bace1, Bag3, Bcl11b, Bmi1, Camk2g, Ccdc33, Cdc42ep4, Cdk6, Clic3, Cntfr, Cntn2, Col27a1, Cpb2, Cpsf4l, Cpsf7, Crhr1, Dmrt2,
Dtnb, Dtx1, Efnb2, Fam107a, Farp1, Fbln1, Fbxo7, Fkbp5, Glcci1, Gng7, Grin2a, Hif3a, Hivep2, Hnrnpa3, Irag1, Itga11, Itga7, Kcne2, Kcnip3, Klhdc8b, Klhl6, Krt7, Lamc3, Lin54, Lpxn,
Lrig2, Lrrtm3, Metrn, Mt4, Nebl, Nfatc1, Nim1k, Nlgn1, Nmt1, Nptx2, Nr4a3, Nrp2, Ntrk3, Nudcd2, Ocstamp, Otud7a, Pcbd1, Pcnx4, Pkd1l1, Pou3f3, Prodh, Prox1, Prrc2c, Psapl1, Ptma,
Ptp4a1, Ranbp3l, Rap2a, Rasl12, Rgma, Rps9, Sdk2, Sema4b, Septin9, Sh3rf1, Shf, Slc16a7, Slc1a2, Slc44a3, Smyd2, Sorcs2, Sox11, Spidr, Spock1, Sppl2c, Stmn4, Tab1, Tmpo, Tnfrsf1a, Tnfrsf1b,
Tnfrsf21, Tnr, Tns1, Togaram2, Txnl4a, Ubb, Ubc, Vac14, Vsir, Vwf, Ywhag, Zbtb10, Zbtb16

Gene set: Genes Associated With Changed H3K27ac Signals In HD Patients Vs Control PMID30811995
Study: PMID:30811995
